Organism: Homo sapiens
Source: Enrichr library LINCS L1000 Chem Pert
Set type: genes differentially expressed after treatment with a drug or compound
Resource: https://clue.io/

Up-regulated or higher (122):
- ENSA (endosulfine alpha)
- KLHL20 (kelch like family member 20)
- BNIP3 (BCL2 interacting protein 3)
- CALM1 (calmodulin 1)
- CCDC144A (coiled-coil domain containing 144A)
- CALHM2 (calcium homeostasis modulator family member 2)
- ITGA10 (integrin subunit alpha 10)
- ACADL (acyl-CoA dehydrogenase long chain)
- CDC14B (cell division cycle 14B)
- GADD45A (growth arrest and DNA damage inducible alpha)
- HDC (histidine decarboxylase)
- ITGB3 (integrin subunit beta 3)
- IL17RC (interleukin 17 receptor C)
- KIF18B (kinesin family member 18B)
- ARSD (arylsulfatase D)
- INE1 (inactivation escape 1)
- ETF1 (eukaryotic translation termination factor 1)
- MIA2 (MIA SH3 domain ER export factor 2)
- DR1 (down-regulator of transcription 1)
- AURKA (aurora kinase A)
- CYP1A2 (cytochrome P450 family 1 subfamily A member 2)
- CYP51A1 (cytochrome P450 family 51 subfamily A member 1)
- ACKR4 (atypical chemokine receptor 4)
- ATP5MJ (ATP synthase membrane subunit j)
- AAK1 (AP2 associated kinase 1)
- PLS1 (plastin 1)
- JAG2 (jagged canonical Notch ligand 2)
- ST3GAL6 (ST3 beta-galactoside alpha-2,3-sialyltransferase 6)
- TAF7L (TATA-box binding protein associated factor 7 like)
- TMEM97 (transmembrane protein 97)
- EMG1 (EMG1 N1-specific pseudouridine methyltransferase)
- CDC20 (cell division cycle 20)
- EIF4B (eukaryotic translation initiation factor 4B)
- LILRA6 (leukocyte immunoglobulin like receptor A6)
- GNAI3 (G protein subunit alpha i3)
- DDB1 (damage specific DNA binding protein 1)
- APOE (apolipoprotein E)
- AKR1C3 (aldo-keto reductase family 1 member C3)
- AP3S2 (adaptor related protein complex 3 subunit sigma 2)
- NOTCH1 (notch receptor 1)
- ATP6V0A1 (ATPase H+ transporting V0 subunit a1)
- FERMT2 (FERM domain containing kindlin 2)
- IGFBP1 (insulin like growth factor binding protein 1)
- NR2F6 (nuclear receptor subfamily 2 group F member 6)
- CTSB (cathepsin B)
- CDKN2D (cyclin dependent kinase inhibitor 2D)
- ETAA1 (ETAA1 activator of ATR kinase)
- NRG1 (neuregulin 1)
- XPNPEP2 (X-prolyl aminopeptidase 2)
- DST (dystonin)
- ACAA2 (acetyl-CoA acyltransferase 2)
- ALG8 (ALG8 alpha-1,3-glucosyltransferase)
- RARB (retinoic acid receptor beta)
- ENPP1 (ectonucleotide pyrophosphatase/phosphodiesterase 1)
- MACF1 (microtubule actin crosslinking factor 1)
- GRK6 (G protein-coupled receptor kinase 6)
- CYLC1 (cylicin 1)
- NPY (neuropeptide Y)
- ST6GALNAC2 (ST6 N-acetylgalactosaminide alpha-2,6-sialyltransferase 2)
- NSUN5 (NOP2/Sun RNA methyltransferase 5)
- ATXN2L (ataxin 2 like)
- GOLGA2 (golgin A2)
- FAM182B (family with sequence similarity 182 member B)
- CTDSP1 (CTD small phosphatase 1)
- BBX (BBX high mobility group box domain containing)
- ATP6V0E1 (ATPase H+ transporting V0 subunit e1)
- ORC1 (origin recognition complex subunit 1)
- DAG1 (dystroglycan 1)
- LAMA3 (laminin subunit alpha 3)
- DHRS12 (dehydrogenase/reductase 12)
- CLU (clusterin)
- FBLN2 (fibulin 2)
- POU3F2 (POU class 3 homeobox 2)
- FZD4 (frizzled class receptor 4)
- PNLIPRP2 (pancreatic lipase related protein 2 (gene/pseudogene))
- DRD1 (dopamine receptor D1)
- PROS1 (protein S)
- CREBL2 (cAMP responsive element binding protein like 2)
- FAH (fumarylacetoacetate hydrolase)
- FBXO24 (F-box protein 24)
- GRM1 (glutamate metabotropic receptor 1)
- ABHD6 (abhydrolase domain containing 6, acylglycerol lipase)
- GABBR1 (gamma-aminobutyric acid type B receptor subunit 1)
- LHX1 (LIM homeobox 1)
- DDX52 (DExD-box helicase 52)
- ISOC1 (isochorismatase domain containing 1)
- APBA1 (amyloid beta precursor protein binding family A member 1)
- COCH (cochlin)
- TJP1 (tight junction protein 1)
- ARID1A (AT-rich interaction domain 1A)
- CD7 (CD7 molecule)
- DNAH3 (dynein axonemal heavy chain 3)
- PTK2B (protein tyrosine kinase 2 beta)
- CCHCR1 (coiled-coil alpha-helical rod protein 1)
- PYY (peptide YY)
- HSPH1 (heat shock protein family H (Hsp110) member 1)
- TLL2 (tolloid like 2)
- MELK (maternal embryonic leucine zipper kinase)
- HLA-DRA (major histocompatibility complex, class II, DR alpha)
- CEP68 (centrosomal protein 68)
- DNTTIP2 (deoxynucleotidyltransferase terminal interacting protein 2)
- PPP2R5D (protein phosphatase 2 regulatory subunit B'delta)
- IGSF3 (immunoglobulin superfamily member 3)
- EDEM3 (ER degradation enhancing alpha-mannosidase like protein 3)
- APOA1 (apolipoprotein A1)
- FAM234B (family with sequence similarity 234 member B)
- RELB (RELB proto-oncogene, NF-kB subunit)
- ANKRD10 (ankyrin repeat domain 10)
- CEP350 (centrosomal protein 350)
- DMTN (dematin actin binding protein)
- TEDC2 (tubulin epsilon and delta complex 2)
- MROH9 (maestro heat like repeat family member 9)
- NPAS1 (neuronal PAS domain protein 1)
- SYTL2 (synaptotagmin like 2)
- PMPCA (peptidase, mitochondrial processing subunit alpha)
- CTNNA1 (catenin alpha 1)
- CCNA1 (cyclin A1)
- LIMCH1 (LIM and calponin homology domains 1)
- FBXL12 (F-box and leucine rich repeat protein 12)
- FOXC2 (forkhead box C2)
- ZNF586 (zinc finger protein 586)
- IL16 (interleukin 16)

Down-regulated or lower (64):
DHRS2 COL4A6 ASF1B ZMIZ1 DEFB1 PTPRJ ARHGAP44 ZNF821 DEGS1 NUS1P3 JPT2 SH3BP5 FAM149B1 RFX5 SIRT5 XPO7 ALX3 CCL22 DAXX DMAC2L HSD17B11 HFE SMAD3 LYRM1 OR7C1
EPRS1 ARHGAP25 IMPG1 DNAJC4 PSPH JMJD6 ANKRD2 CD47 ZNF83 AURKA ALMS1 STAT5B PCM1 GPHN HLA-DMB SYK RECK FGA PTK2B DNAH17 CTSE CDHR1 ASGR1 LINC00339 PRDX6
NALF1 CASP1 HHEX FKBP4 NHLRC2 ADM DDX28 WDR83OS ZNF862 FTSJ1 COL8A1 ERLIN1 SPICE1 VPS72

Gene list: CPC006 H1299 6H-trichostatin a-10.0
